# CLPTM1L

Organism: Homo sapiens
Source: CM4AI KOLF21J CRISPRi Gene Perturbation Atlas, Harmonizome

Up-regulated genes (214):
ABCA4 ABCA8 ACADL ACER1 ACKR5 ADAP1 ADGRG1 AFAP1 AGRP ALDH3B1 ALPK1 AMOTL1 ANKRD2 ANKRD34A APOA5 APP ARL16 ARRDC5 ASCL2 ATP13A4 AURKA B3GALT2 B4GALT7 BARHL1 BATF2
BIN3 BNC1 BSND C15orf62 C1orf162 C22orf31 C2CD4A C8orf90 C9orf152 CABCOCO1 CABP4 CACNA1S CASP14 CASP4 CBX8 CCDC116 CD164L2 CD68 CD79A CD8B2 CDKN2A CDKN2B CEP83 CLEC6A CLPSL2
CLXN CNOT1 COMP CORO2A COX7B2 CRYAA CSDE1 CTAGE9 CYLC2 CYP1A1 CYP4A22 DBNDD2 DEFB131A DEFB135 DENND4A DIS3 DLL4 DMTN DOCK8 DQX1 DRC1 DSCAML1 EMX2 ERICH6B EXOC3L1
FAM229A FAM240A FAM9B FGB FGF21 FMOD FRK FUT6 GABRD GABRG2 GATA5 GDF6 GFRA3 GLYATL1B GRXCR2 GYPB H2BK1 HGFAC HHIPL2 HNF1A HSF4 HSFX2 HTR3D IFIT5 KCNA7
KCNC2 KCNE1 KCNH4 KCTD4 KDELR3 KLHDC1 KLLN KRT36 LCN15 LHX3 LOC124903372 LPA LRRC25 LRRC53 MAGEC3 MAGED2 MAJIN MAP4K1 MAPK8IP2 MAPKAP1 MICU1 MMP13 MRPL37 MRTFA MS4A13
MYLK2 MYO1F N4BP3 NACA2 NEFH NLRP9 OLIG3 OR51I2 OR52H1 OR5A1 OTP PCDHA8 PFAS PGAM4 PGBDF PGC PKP1 PLVAP POLR1A POLR2M POM121L2 PRDM9 PRODH2 PROP1 PRSS12
PSG7 PSG8 PSMA8 RAB40C REELD1 RELCH RFPL3 RIT2 RNF113B RRM1 RXFP2 S100Z SBK3 SCG2 SCN10A SCN3A SERPINA6 SERPINB5 SHLD1 SKOR2 SLC30A2 SLC31A1 SLC38A4 SLC5A7 SLC6A13
SLC6A2 SLN SMPD3 SPATA25 SPINK9 SQOR SRMS SRPX2 SULT1A4 SUPT20HL1 TAL2 TCP10L THEM5 THTPA TM4SF19 TMED3 TMEM106A TMEM244 TMEM270 TNFRSF9 TPD52L1 TPSAB1 TYR UBQLNL UGT2B17
UNC13C USH1G USP26 WFDC6 WFDC9 ZACN ZBED4 ZCCHC18 ZEB2 ZNF160 ZNF366 ZNF487 ZNF503 ZPLD1
